Organism: Homo sapiens
Source: Enrichr library LINCS L1000 Chem Pert Consensus Sigs
Set type: genes differentially expressed after treatment with a drug or compound
Resource: https://maayanlab.cloud/sigcom-lincs/#/Download

Up-regulated or higher (246):
A2M, ACP5, ACSL5, ADAM19, ADCY9, ADORA2B, AK4, AKR1B1, ALCAM, ALDH1A3, AMMECR1, ARF6, ATP10B, AURKA, AXL, BAZ1A, BID, BST2, BUB1, C3, CA2, CAP1, CASP2, CBFB, CCL20,
CCNA2, CCNB2, CCND1, CCR2, CCT2, CDC20, CDC25A, CDC42, CDC42SE1, CDKN1B, CEACAM1, CEACAM5, CEACAM6, CEACAM7, CFI, CHD7, CHMP4A, CLCA4, CP, CRK, CSGALNACT1, CTSC, CX3CR1, CXCL1, CXCL12,
CXCL6, CXCL8, DAXX, DEPDC1, DHRS9, DLGAP5, DNAJA3, EFHD2, EGR3, EIF2S3, EIF5A, ELK3, EMP2, ENGASE, EXOSC4, FABP5, FAM3C, FBXO21, FCER1A, FERMT1, FOXA1, FOXF1, FOXF2, FRZB, FSTL1,
FUS, GAL, GLIPR1, GNAS, GOLGA8A, GPATCH8, GPD1L, GPX2, GREM1, GSPT2, GTF2I, GZMK, HMGA2, HNRNPA2B1, HNRNPD, HNRNPM, HSD17B2, HSP90AB1, HSPA8, IDO1, IFITM3, IL1RN, IL7R, INAVA, INTS8,
ITGA4, ITGA6, JADE2, JPT1, KAT2B, KIF20A, KLK10, KLRK1, KRT18, KYNU, LAPTM4B, LEFTY1, LIMCH1, LMNB1, LMNB2, LSM3, LSM5, LYZ, MAF, MALT1, MAMLD1, MARCKS, MCL1, MEX3D, MFSD1,
MGST2, MNAT1, MNDA, MPHOSPH6, MRPL42, MRPS28, MX2, MYBL1, NACC2, NDN, NDST1, NFE2L3, NOP16, NPTX1, NR2F1, NR2F2, NUAK1, NUCKS1, NUP37, NUP93, OLFM4, PA2G4, PDZK1IP1, PHLDA1, PI3,
PLAC8, PLAT, PLAU, PLK1, PMP22, PODXL, POLG2, PPARG, PRDX2, PRF1, PRKAR2B, PSCA, PSMA2, PSMA7, PSRC1, PTPRD, PURA, PWP1, RAB5C, RARRES2, RIPK4, RPIA, RPS6KA1, RREB1, RUNX3,
S100A2, S100A8, S100A9, SAMHD1, SATB2, SCNN1B, SEC61G, SELL, SEMA4C, SERPINB9, SERPINF1, SET, SFPQ, SLC12A2, SLC15A2, SLC26A2, SLC39A8, SLC44A4, SLIRP, SMAGP, SNRPE, SNRPF, SOBP, SORL1, SOWAHC,
SPDL1, SPINK5, SPRR3, SRRM1, SSBP1, ST6GAL1, STAP2, STK17A, SUV39H1, TAF4, TARP, TATDN2, TCN1, TEX10, TFPI2, TGFA, THAP11, TIMM13, TLR4, TMEM158, TMPRSS4, TMT1A, TMX1, TOP2B, TOX3,
TRIM14, TRIM24, TRIP13, TSC22D2, TSEN2, TXNDC9, UBP1, UPK1B, WDR82, WT1, XRCC5, ZBTB18, ZBTB20, ZBTB38, ZC3H4, ZCCHC14, ZCCHC24, ZDHHC6, ZMYND8, ZNF586, ZNF652

Down-regulated or lower (237):
ABITRAM, ACOT13, ADPRM, AHI1, AHNAK2, AKR1C2, ALDH2, ALDH6A1, AMDHD2, ANG, ARG1, ARHGAP29, ASNS, ASS1, ATF3, ATF4, AZGP1, BAALC, BCAT1, BLVRB, CALML4, CBS, CCDC28A, CCNB1IP1, CD14,
CD163, CD164, CD34, CD9, CDK1, CDK2AP2, CDKN1A, CDKN2A, CEBPG, CETN2, CHAC1, CHI3L1, CIAO3, CLIC4, COBLL1, CRIP1, CRYL1, CSRP1, CTBS, CTH, CTNND1, CYB5R1, CYBRD1, CYP1A1, CYP1B1,
CYP51A1, DCUN1D4, DDIT3, DDIT4, DEPP1, DHCR7, DMD, DNAJB1, DNAJB2, DNAJB9, DRC9, DSP, DSTN, EFHC2, EFNB2, EIF2AK1, ELOVL4, ELOVL5, EMP1, EMX2, ENO2, ETNK1, EXOC1, FBXO11, FBXO2,
FCGRT, FDPS, FIS1, FLG, FLOT1, FLRT3, FMO2, FOSL2, FTH1, GAB2, GADD45A, GADD45B, GFPT1, GOT1, GPX4, GSTA4, HAMP, HBP1, HBS1L, HDDC2, HEBP1, HEBP2, HERPUD1, HGD, HLA-DQA1,
HMGCL, HMGCR, HMOX1, HOPX, HPSE, HSD17B12, HSPA6, IDH1, IDI1, IDS, IFRD1, IGF2BP3, INSIG1, ITM2A, KCNE4, KDELR3, KIFAP3, KLHDC2, KLHL24, LARP6, LGSN, LHPP, LIN37, LRRN3, MAP1A,
ME1, MEOX2, MFAP5, MGST3, MICAL1, MSLN, MSMO1, MSRB2, MTHFD2, MYO6, MZB1, NDEL1, NDFIP1, NDP, NDUFS8, NEFM, NFIL3, NOTCH3, NRBF2, NRCAM, NSDHL, NUPR1, OSBPL1A, P2RX4, PCK1,
PCK2, PDE4DIP, PELI1, PEMT, PER1, PGD, PGGHG, PHGDH, PHYH, PIGA, PLD3, PLPP3, PMAIP1, PMM1, PNKP, POLD4, PON3, PPFIA1, PPP1R15A, PSAT1, PSPH, PTP4A3, RAB33A, RAB33B, RABAC1,
RAD51AP1, RGCC, RHOB, RNMT, RPS4Y1, RPS6KA2, RRAS, RRP8, RTN3, SAR1B, SCD, SCG2, SCN3A, SERF2, SH3YL1, SHTN1, SIK1, SLC25A14, SLC2A3, SLC31A1, SLC3A2, SLC50A1, SLC67A1, SLC7A1, SLC7A11,
SLC7A7, SPINT2, SPRED2, SQLE, SQSTM1, SREBF1, SSBP2, SSR4, SST, STAG3, STC2, SYBU, TCP11L1, THBS3, TM4SF20, TMEM134, TMEM135, TNNT1, TNS1, TPD52L1, TRAF3IP2, TRIB3, TSC22D3, TSPAN13, TUBB2B,
TUFT1, UCHL1, VEGFA, VNN1, VPS28, VPS72, WDR45, WIPI1, XBP1, YEATS4, YME1L1, YPEL5

Set: Evodiamine
